Gene set: MEIOSIN
Species: Homo sapiens
Database: Harmonizome dataset CM4AI KOLF21J CRISPRi Gene Perturbation Atlas
Description: meiosis initiator (NCBI Entrez Gene Database, 388553)
Set type: gene perturbation
Association: gene-gene perturbation associations by differential expression of gene A following perturbation of gene B
Measurement: gene expression by RNA-seq

Increased expression (238):
ZNF804B, NYX, SRPX2, CYP2D6, ROPN1L, FOXA1, FOXP3, SPINK13, CELA1, SMIM17, RPL3L, PCDHA11, FBXO47, KCNA5, MORC1, CIB4, BTNL3, SLC10A6, MB, KCNJ9, KCNK7, DKK1, SLC22A8, SIRPB2, AADACL4,
RRAD, CD163, NKAPL, SLC5A9, ZNF503, MAGEB16, ANXA13, PRODH2, ALOX15, EGFL6, NANOS2, DNASE1L3, TKTL1, UCP1, TREML1, TRPC5OS, RNF133, NMUR1, NMUR2, RNASE6, TPRX1, METTL21C, TLX3, MUC22, C19orf67,
APOA2, CCL3L3, TNFSF18, AMPD1, GPR22, GFI1, FSCN2, TWIST1, CSNK2A2IP, PLG, ST6GALNAC1, RHCG, KRT81, SMLR1, IQCF1, TTR, LY6H, PRG4, CES4A, SULT1B1, SPMAP2, CPNE8-AS1, PRRT1B, H2BC12L, PEAK3,
H2AC1, TMEM273, LORICRIN, TMEM275, OR10AG1, C7, CLDN22, ISM2, DNMT3L, FFAR2, GPR4, FOXL1, CCDC116, HLX, FAM90A26, RHOXF2B, REG3G, OR2A2, MYOG, OR2L2, AWAT1, DNASE2B, SLC22A25, CCR6, CLDN2,
RHOXF2, PCDHA8, NAPSA, CARD6, SERPINB5, DQX1, VNN2, CTAGE4, CDHR5, RNASE11, UGT2B11, GOLGA6A, POF1B, HAMP, LRCOL1, NTSR2, ACSM5, DMTN, DRD5, CHRFAM7A, CPZ, CLEC7A, PYHIN1, APOC4, IL36R,
PRSS38, TRIM7, OR6V1, SLC17A3, VMO1, FOXS1, KRTAP2-3, ITGAM, NTN5, GSTA1, ITGA8, OR52K1, ALOXE3, RUMY3, ISLR, TEKT1, HRCT1, COL6A5, FCMR, BCL2A1, NUTM2F, ABCD2, KRTAP8-1, CCDC166, SLC51B,
RAB7B, OR51I2, LAMP5, PSMA8, SERPINC1, IL17B, AMER2, OR6B3, ICAM2, PTGDS, ARHGEF15, CA1, BTLA, TPPP2, TSPAN13, MAP6, ETFBKMT, STRA6, CSTL1, EMSY, ABCA2, ZBTB1, PRKRIP1, ARL16, RHBDD1,
DOCK8, PHF3, VIT, UPK3A, TMEM40, OPTC, UGT1A8, ASCL2, SPX, IDH3G, VN1R1, CARMIL3, ELOF1, LRFN1, ADAMTS17, ABCA7, STEAP2, C19orf81, ZNF587B, CFAP70, ITGA11, ZNF283, RFC2, RPL7A, TFAM,
GREB1L, JRKL, STUB1, IQCJ, SULT2B1, CIB2, LATS1, SLC39A5, ANKS4B, HELQ, CHPT1, CLVS1, SETD1A, PWWP3A, TMED10, NBPF8, GTSE1, CENPA, MR1, SUB1, ACAT1, LIMK2, TXNDC12, HLCS, ZNF343,
IKZF1, RPL12, CASK, TOR4A, PPP1R2, RTL8A, ZNF93, SNAPC3, CHRM3, PIN4, H2AZ1, USP18, FHL1

Decreased expression (102):
- KCNIP3 (potassium voltage-gated channel interacting protein 3)
- MYCT1 (MYC target 1)
- UPK1B (uroplakin 1B)
- FAM161B (FAM161 centrosomal protein B)
- GLRA1 (glycine receptor alpha 1)
- MMP19 (matrix metallopeptidase 19)
- ITIH2 (inter-alpha-trypsin inhibitor heavy chain 2)
- LPAR5 (lysophosphatidic acid receptor 5)
- COLEC10 (collectin subfamily member 10)
- TSSK4 (testis specific serine kinase 4)
- NPAS4 (neuronal PAS domain protein 4)
- SLC35D3 (solute carrier family 35 member D3)
- PCDHGA11 (protocadherin gamma subfamily A, 11)
- SERTM2 (serine rich and transmembrane domain containing 2)
- OR14A2 (olfactory receptor family 14 subfamily A member 2)
- PPP1R3G (protein phosphatase 1 regulatory subunit 3G)
- OR8D4 (olfactory receptor family 8 subfamily D member 4)
- PIH1D2 (PIH1 domain containing 2)
- GNLY (granulysin)
- PDK4 (pyruvate dehydrogenase kinase 4)
- CLEC18B (C-type lectin domain family 18 member B)
- GABRA4 (gamma-aminobutyric acid type A receptor subunit alpha4)
- ALX4 (ALX homeobox 4)
- GBA3 (glucosylceramidase beta 3 (gene/pseudogene))
- DUSP8 (dual specificity phosphatase 8)
- LILRB3 (leukocyte immunoglobulin like receptor B3)
- SLC22A24 (solute carrier family 22 member 24)
- GRIN3B (glutamate ionotropic receptor NMDA type subunit 3B)
- POTEJ (POTE ankyrin domain family member J)
- PNMA5 (PNMA family member 5)
- KCNE1 (potassium voltage-gated channel subfamily E regulatory subunit 1)
- DLK2 (delta like non-canonical Notch ligand 2)
- SIDT1 (SID1 transmembrane family member 1)
- PLA2G10 (phospholipase A2 group X)
- ZFP57 (ZFP57 zinc finger protein)
- HYPK (huntingtin interacting protein K)
- FBXO44 (F-box protein 44)
- SLC25A36 (solute carrier family 25 member 36)
- TRPM7 (transient receptor potential cation channel subfamily M member 7)
- PTTG1IP (PTTG1 interacting protein)
- FAM86B2 (family with sequence similarity 86 member B2)
- LRRC61 (leucine rich repeat containing 61)
- LDHAL6A (lactate dehydrogenase A like 6A)
- FXYD2 (FXYD domain containing ion transport regulator 2)
- TMEM9 (transmembrane protein 9)
- TMEM139 (transmembrane protein 139)
- TICAM1 (TIR domain containing adaptor molecule 1)
- ADAM21 (ADAM metallopeptidase domain 21)
- C1QTNF7 (C1q and TNF related 7)
- GRID1 (glutamate ionotropic receptor delta type subunit 1)
- EPB41L4A (erythrocyte membrane protein band 4.1 like 4A)
- KCNH8 (potassium voltage-gated channel subfamily H member 8)
- ANXA5 (annexin A5)
- BICRAL (BICRA like chromatin remodeling complex associated protein)
- ERGIC3 (ERGIC and golgi 3)
- PDIK1L (PDLIM1 interacting kinase 1 like)
- FAM222A (family with sequence similarity 222 member A)
- MAML1 (mastermind like transcriptional coactivator 1)
- MBD6 (methyl-CpG binding domain protein 6)
- SHC2 (SHC adaptor protein 2)
- MCEE (methylmalonyl-CoA epimerase)
- LMF1 (lipase maturation factor 1)
- GCH1 (GTP cyclohydrolase 1)
- VDAC1 (voltage dependent anion channel 1)
- PDE8A (phosphodiesterase 8A)
- KIAA1671 (KIAA1671)
- NRIP3 (nuclear receptor interacting protein 3)
- NAT2 (N-acetyltransferase 2)
- ASPG (asparaginase)
- NLRP10 (NLR family pyrin domain containing 10)
- NOMO3 (NODAL modulator 3)
- ARHGAP33 (Rho GTPase activating protein 33)
- DKK2 (dickkopf Wnt signaling pathway inhibitor 2)
- FAM163A (family with sequence similarity 163 member A)
- PADI4 (peptidyl arginine deiminase 4)
- PIGV (phosphatidylinositol glycan anchor biosynthesis class V)
- FANCA (FA complementation group A)
- SLC23A1 (solute carrier family 23 member 1)
- SIX3 (SIX homeobox 3)
- DNAH6 (dynein axonemal heavy chain 6)
- ZNF607 (zinc finger protein 607)
- UBE2D1 (ubiquitin conjugating enzyme E2 D1)
- CNDP2 (carnosine dipeptidase 2)
- DIAPH3 (diaphanous related formin 3)
- STAC (SH3 and cysteine rich domain)
- BBS7 (Bardet-Biedl syndrome 7)
- GBGT1 (globoside alpha-1,3-N-acetylgalactosaminyltransferase 1 (FORS blood group))
- MZF1 (myeloid zinc finger 1)
- TAB3 (TGF-beta activated kinase 1 (MAP3K7) binding protein 3)
- HS2ST1 (heparan sulfate 2-O-sulfotransferase 1)
- YIPF3 (Yip1 domain family member 3)
- ASRGL1 (asparaginase and isoaspartyl peptidase 1)
- PCCB (propionyl-CoA carboxylase subunit beta)
- BLOC1S5 (biogenesis of lysosomal organelles complex 1 subunit 5)
- TIMMDC1 (translocase of inner mitochondrial membrane domain containing 1)
- SLC37A4 (solute carrier family 37 member 4)
- TMEM220 (transmembrane protein 220)
- TAS2R30 (taste 2 receptor member 30)
- SPIN2B (spindlin family member 2B)
- RNF166 (ring finger protein 166)
- TDRKH (tudor and KH domain containing)
- CNEP1R1 (CTD nuclear envelope phosphatase 1 regulatory subunit 1)
